Gene set: Genes Changed In Microglia Of ALS Model Mice PMID26001565
Species: Homo sapiens
Database: Enrichr library HDSigDB Human 2021
Study: PMID:26001565
Set type: gene signatures collected for Huntington's disease research
Resource: https://www.hdinhd.org/

Genes (165):
ABCA1, ABCG1, ACTR3B, ADAM8, ADGRG1, ANKH, ANPEP, ANXA2, ANXA2P2, ANXA5, APBB2, APLP2, APOC1, APOE, ASS1, ATF5, ATP1A3, ATP6V1A, AXL, BAIAP2L2, BCAR3, BTG2, C3, C5AR1, CAPG,
CCNA2, CCNB2, CCR5, CD244, CD300LB, CD36, CD44, CD52, CD5L, CD63, CD68, CD69, CD9, CDK5R1, CENPE, CEP55, CH25H, CHST11, CLEC12A, CLEC4D, CLEC7A, CLIC4, CRYAA, CSF1, CSPG4,
CST7, CSTB, CTSB, CTSD, CXCL1, CXCL13, CXCL14, CXCL16, CXCL2, CXCL3, CXCR4, CYBB, DAB2, DDX5, DOCK9, F11, F2R, FABP3, FABP5, FABP5P3, FGR, FLT1, FLT3, FMR1NB, FTH1,
FXYD5, FXYD6, FXYD6P3, GALNT6, GAS7, GLTP, GNAT3, GPNMB, GPX3, GRN, HIF1A, HPSE, HTATIP2, IGF1, IGF2R, IGFBP5, IL27RA, IQGAP1, ITGA5, ITGAX, JAG1, KCNJ2, KLRB1, LGALS1, LGALS3,
LGALS3BP, LMNA, LMNB1, LOX, MCOLN2, MDFIC, MMP12, MS4A7, MSH5, MSR1, MYO1A, NEK2, NES, NPC2, NUMB, OR5V1, P2RY12, P2RY13, PGK1, PLAU, PLD3, PLK2, PLXNC1, POSTN, PSAT1,
PTGER4, PYGL, RAB7B, RAI14, RAP2B, RASGEF1B, RASSF3, RELL1, RFTN1, RGS16, RPSA, RPSA2, SERPINA3, SERPINF1, SH3PXD2B, SIGLEC1, SIGLEC14, SIGLEC24P, SIGLEC5, SIGLECL1, SLC13A3, SLC2A6, SLC43A3, SLCO4A1, SPP1,
SRXN1, ST3GAL5, STMN1, TIMD4, TIMELESS, TMEM119, TMEM178A, TMEM51, TPPP, TRPC4, TRPS1, VAT1, VIM, XYLT1, ZNF880
